Organism: Homo sapiens
Source: Harmonizome dataset Tahoe Therapeutics Tahoe 100M Perturbation Atlas
Set type: drug perturbation
Association: gene-drug perturbation associations by differential expression of gene following drug perturbation
Measurement: gene expression by RNA-seq

Increased expression (100):
FNDC3B, EFNA5, ASPH, MT2A, AHNAK, SPTBN1, SMAD3, MT1X, MAP4K4, ARHGAP26, DCBLD2, NAMPT, HIF1A, APP, RAD51B, TGM2, PITPNC1, PTPN14, NRG3, TSC22D2, APLP2, ITGB1, TOP2A, WSB1, MYH9,
AKAP13, FAM13A, GPRC5A, CCNY, CTNNA1, AREG, SH3KBP1, BCAR3, ITGA6, DST, MCL1, TOP1, ANKRD11, MACF1, ADAM9, WWTR1, ALCAM, AKAP12, CTNND1, PRELID2, NFAT5, ITGA2, HSPA5, NHS, HNRNPA2B1,
PTPN12, PCBP2, USP3, MAML2, PARD3, IMMP2L, B4GALT5, NUCKS1, TANC2, ATXN1, UBA6, H1-0, PICALM, AGAP1, LPP, TBL1XR1, ZNF292, PDZD8, LMO7, NRIP1, HUWE1, PACSIN2, TBC1D8, IRAK3, MYO10,
UBASH3B, INPP4B, BCL2L1, FAT1, AHR, ZSWIM6, SMYD3, RNF19A, BICC1, NPM1, TNIP1, ARHGAP12, HILPDA, TCF7L2, HIVEP3, OGA, EXT1, EPS8, LRBA, EPAS1, FAM3C, TGFB2, HIVEP2, RBM39, PDE4D

Decreased expression (100):
- HLA-B (major histocompatibility complex, class I, B)
- EIF1 (eukaryotic translation initiation factor 1)
- IGFBP3 (insulin like growth factor binding protein 3)
- CP (ceruloplasmin)
- LAMB3 (laminin subunit beta 3)
- MMP7 (matrix metallopeptidase 7)
- F3 (coagulation factor III, tissue factor)
- HLA-A (major histocompatibility complex, class I, A)
- GAPDH (glyceraldehyde-3-phosphate dehydrogenase)
- ACTG1 (actin gamma 1)
- LOC112694756 (uncharaterized LOC112694756)
- KLF6 (KLF transcription factor 6)
- ERO1A (endoplasmic reticulum oxidoreductase 1 alpha)
- HLA-E (major histocompatibility complex, class I, E)
- SPAG9 (sperm associated antigen 9)
- GOLGB1 (golgin B1)
- TMSB4X (thymosin beta 4 X-linked)
- TMSB10 (thymosin beta 10)
- PLAU (plasminogen activator, urokinase)
- SCD (stearoyl-CoA desaturase)
- TPM4 (tropomyosin 4)
- BLZF1 (basic leucine zipper nuclear factor 1)
- AKAP9 (A-kinase anchoring protein 9)
- S100A6 (S100 calcium binding protein A6)
- RAB7A (RAB7A, member RAS oncogene family)
- GNAS (GNAS complex locus)
- ANXA2 (annexin A2)
- HMGA1 (high mobility group AT-hook 1)
- DTNA (dystrobrevin alpha)
- GCC2 (GRIP and coiled-coil domain containing 2)
- B2M (beta-2-microglobulin)
- RABGEF1 (RAB guanine nucleotide exchange factor 1)
- VIM (vimentin)
- RPS29 (ribosomal protein S29)
- SYNRG (synergin gamma)
- EGR1 (early growth response 1)
- CSTB (cystatin B)
- TTC3 (tetratricopeptide repeat domain 3)
- P4HB (prolyl 4-hydroxylase subunit beta)
- OPTN (optineurin)
- IFI27 (interferon alpha inducible protein 27)
- PATJ (PATJ crumbs cell polarity complex component)
- ABL2 (ABL proto-oncogene 2, non-receptor tyrosine kinase)
- RRBP1 (ribosome binding protein 1)
- TM4SF1 (transmembrane 4 L six family member 1)
- ASH1L (ASH1 like histone lysine methyltransferase)
- RPL34 (ribosomal protein L34)
- S100A10 (S100 calcium binding protein A10)
- P4HA1 (prolyl 4-hydroxylase subunit alpha 1)
- POLR2A (RNA polymerase II subunit A)
- FTH1 (ferritin heavy chain 1)
- FHIP1A (FHF complex subunit HOOK interacting protein 1A)
- ANKHD1 (ankyrin repeat and KH domain containing 1)
- RPL35A (ribosomal protein L35a)
- ARHGAP5 (Rho GTPase activating protein 5)
- CALM2 (calmodulin 2)
- TACSTD2 (tumor associated calcium signal transducer 2)
- MON2 (MON2 regulator of endosome-to-Golgi trafficking)
- LOC102724023 (glutamine amidotransferase class 1 domain containing 3B)
- SQSTM1 (sequestosome 1)
- FBXL20 (F-box and leucine rich repeat protein 20)
- UGDH (UDP-glucose 6-dehydrogenase)
- IFI6 (interferon alpha inducible protein 6)
- MUC4 (mucin 4, cell surface associated)
- ANKLE2 (ankyrin repeat and LEM domain containing 2)
- HLA-C (major histocompatibility complex, class I, C)
- CEP350 (centrosomal protein 350)
- PTTG1IP (PTTG1 interacting protein)
- MICU1 (mitochondrial calcium uptake 1)
- FNIP1 (folliculin interacting protein 1)
- EMP1 (epithelial membrane protein 1)
- ARPC2 (actin related protein 2/3 complex subunit 2)
- RPS8 (ribosomal protein S8)
- SEMA3A (semaphorin 3A)
- SEC22A (SEC22 homolog A, vesicle trafficking protein)
- LASP1 (LIM and SH3 protein 1)
- SEMA4B (semaphorin 4B)
- ISG15 (ISG15 ubiquitin like modifier)
- CAPN2 (calpain 2)
- CLTC (clathrin heavy chain)
- FBXO11 (F-box protein 11)
- TMEM165 (transmembrane protein 165)
- FBXL2 (F-box and leucine rich repeat protein 2)
- NUFIP2 (nuclear FMR1 interacting protein 2)
- PTMA (prothymosin alpha)
- FAM114A1 (family with sequence similarity 114 member A1)
- IFIH1 (interferon induced with helicase C domain 1)
- CCND1 (cyclin D1)
- BACE2 (beta-secretase 2)
- TMBIM1 (transmembrane BAX inhibitor motif containing 1)
- SLC12A6 (solute carrier family 12 member 6)
- MX2 (MX dynamin like GTPase 2)
- TOB2 (transducer of ERBB2, 2)
- RPL31 (ribosomal protein L31)
- PNPLA8 (patatin like domain 8, phospholipase A2)
- RPL37A (ribosomal protein L37a)
- AGR2 (anterior gradient 2, protein disulphide isomerase family member)
- CLIC4 (CLIC family member 4)
- GNB1 (G protein subunit beta 1)
- PLAT (plasminogen activator, tissue type)

Set: Norepinephrine (hydrochloride)_CFPAC-1
Norepinephrine (hydrochloride) perturbation in CFPAC-1 cell line (Tahoe Therapeutics)
